Organism: Homo sapiens
Source: Harmonizome dataset LINCS L1000 CMAP Chemical Perturbation Consensus Signatures
Set type: small molecule perturbation
Association: gene-small molecule associations by differential expression of gene following small molecule perturbation
Measurement: gene expression by L1000 assay

Increased expression (264):
PAFAH1B1, SLC2A2, CYP7A1, F9, THPO, MTTP, EMILIN1, EHHADH, MASP2, NR1I3, F2, GCKR, AQP9, CCN4, SERPINC1, FKBP14, CYP2C8, CYP4F3, LIPC, F12, LPA, CYP2C9, COL3A1, DHRS1, HAO1,
COL16A1, SLC34A1, LAMB1, AFM, AHSG, CFHR5, AKR1D1, SERPING1, CCDC144A, MMP2, COL5A1, MSL1, APOB, ESF1, FGF7, COL6A2, SMTN, UFSP2, UGT2B4, BAAT, VTN, RPS15A, GYS2, LUM, COL1A1,
APOC3, SVIL, CCL16, IGFBP1, ASGR1, C8A, CFHR4, C11orf24, ATF5, SHISAL1, KERA, SLC22A1, ARHGAP6, CHRD, HGFAC, RNPS1, COL1A2, MMP13, SULT2A1, DCN, APOA2, F13B, ITIH3, IL26, ABCC2,
B4GALT5, APCS, TRPC4, MCF2L2, EDNRA, ISLR, NRG1, FGB, PCDHB8, SPP2, TMEM87A, NR1I2, C9, ORM1, FKBP9, CYP3A4, SERPIND1, PROZ, PRRX2, NID1, TLE2, SOX13, ADGRG3, FABP1, ADAM8,
SEMG2, SNAI2, G6PC1, SLC36A1, SLC38A4, SYCP2, ADAM2, BCHE, CYP2D7, SLCO1B1, MANSC1, PDZRN3, APOF, CLSPN, CXCL6, AGXT, SLC11A2, TM4SF20, C1R, KIF26B, EGFL7, POGLUT2, COL14A1, NHERF2, HSD11B1,
C2, ADAMTS2, MAP9, TEX30, AMBP, CT62, MST1, ABCG5, TTR, COL5A2, AGGF1, CEL, TNIP3, KRIT1, GNPDA1, ALDH8A1, EPHB4, GNA12, IL1A, SERPINA10, SOX30, VGLL3, CYP4A11, PDGFRB, F11,
PTGIS, OGDHL, ECT2, STAG2, TDO2, LECT2, MFN2, BHMT2, CTSF, CXCL1, ITIH1, CERK, NAA50, NABP1, N4BP1, ALDOB, PHF1, FAM20B, PDZRN4, CYP2A6, BMP1, CPN2, B4GALT2, APOH, BGN,
F10, RBFOX2, TRPS1, TP53I11, CEP63, THY1, TM4SF4, IDH3B, NR0B1, EML3, PIWIL1, APOA1, MMP16, GALNT11, SLCO1B3, PLG, RBPMS, ADH1A, AP4E1, TPM1, GTPBP2, SOCS5, BASP1, AREG, E2F3,
KRT34, PHC2, SLC27A5, RRP15, COL15A1, PTK7, CCL7, SERPINA4, PENK, TSPAN2, ALAS1, SPARC, GPR162, IFI16, MBL2, DDIT3, LPAR2, ARHGAP45, VNN2, CAMTA2, ECM2, MAT1A, FAM8A1, CAMK2N1, ANPEP,
MICAL2, SRSF5, MFAP1, SLC2A4, CUX2, CFHR2, HPR, PCP4, ARG1, KNG1, TRIM58, ZDHHC18, PAH, DAAM2, SLC10A1, KLHL20, TTC31, CCS, KNL1, MGRN1, SEPTIN7, PPEF2, ITGA1, UBE3C, MAN1A2,
CDYL, SERPINF2, EGLN2, ARL4A, SALL1, DUSP2, FBXO7, CBX3, NCKAP1, GPSM2, C8B, SLC30A10, ADAM12, BCL3

Decreased expression (277):
RNASET2, TSPY1, ADCYAP1R1, SLC29A3, CASR, TEX13B, FRMD4A, FIG4, SLC66A1, LONRF3, OCA2, LY86, PHAF1, MYBPC1, RPL13, AGMAT, CLN3, NAAA, ACSBG1, POM121L2, TBX10, RPL29, ATP2C2, SIDT1, MAP2K6,
FEV, LILRA4, CCDC7, YY1, TNFRSF11A, KCNJ14, NUTF2, SERHL2, RBBP4, GPR52, SYNGR2, CDKL2, DPF3, SYK, HLA-DQA1, NXPE4, OR1A1, TTC39A, CD33, HLA-DQB2, MPPE1, COX5B, TDP1, DNAH3, SYN1,
MBL1P, PCDHB1, RHOH, ALDH5A1, CSF1R, OR1D2, CYP2J2, AP3B2, RNASE6, OR2H2, HLA-DRA, B3GNT4, PTPRB, MAN2B2, ZNF557, ALDH3B2, SNX29, PRAMEF11, CR2, OR52A1, CIITA, ADAM20, KIR3DL3, ACKR2, BTG2-DT,
ACSM1, IGBP1, PGLYRP4, PEX7, MAP3K19, ATF6B, HLA-DPA1, C11orf16, TAS2R7, DNAH2, CD1A, HTATIP2, MAS1, KLHL29, NRXN1, TOMM20, BPY2, PSMD8, PYCARD, ALAD, SYT2, GP2, CD1C, CCT5, APAF1,
NUCB2, MYH6, ZBTB24, RPS29, PRKG2, CLEC1A, YWHAB, CD207, KCNQ3, FBXW10B, TPSG1, FCGBP, ATOH1, PTTG1IP, LIMD1, ZNF669, ZBTB44, ART1, NRCAM, COPG1, TMLHE, CNGB3, TRPM6, ANOS1, CYBA,
USP24, RNF186, MCPH1, PIGR, LAIR2, PSMD14, NPY6RP, RPL3L, LILRB4, ZCWPW1, ADRA2B, HTR5A, RFX2, PHF11, PTENP1, NTSR2, SPIB, SLC4A4, LINC03124, DOP1B, SLC1A2, IRF5, BEST2, SLC5A7, HSPB1,
GRK4, KRT76, OXA1L, SV2A, PHKG1, HNRNPL, ACLY, HJURP, HLA-DOA, MAOA, DHRS12, WNT8B, RPL13A, KLHL1, SCNN1G, ACSF2, NR3C2, SMAD9, FOXN3, DNASE1L3, HNRNPC, ZFYVE21, WHRN, ABCA4, SCAND2P,
CRYBB3, SGPP1, SEMA3G, KLK15, P2RX4, ZNF93, DOLPP1, THRAP3, CITED2, LIMK1, AHCYL2, PTCH2, GPATCH8, SSR4, RPL14, VPS53, RPS6, BANK1, SLC9A7, MCOLN3, CPE, FAU, TUBA8, ZDHHC24, FABP7,
CNNM2, ESPN, CDT1, SEMA6D, PRKAR2B, ABCG4, MT4, TBX19, LUZP2, KCNS1, TPX2, IRF8, MADCAM1, ARFIP2, ATF7, RPL24, SCN3B, GPR143, BCL11A, FGF1, LHX6, AMBN, CARD8, TSPO, TAF6L,
CER1, GJD2, PAK3, CDHR1, NKX2-5, CDCA4, FANCC, HLA-DMA, GPX4, PMP2, RAB4A, RB1, MDM4, HOXB5, SULT2B1, LENEP, REXO5, MPV17, FNTB, ANXA2P2, TOMM22, DCAKD, DCAF4, NEBL, LAS1L,
NOL12, ADRB3, GREB1L, RBPJL, PDCD6IP, NEUROD6, MTNR1A, RRH, ORC3, PBX3, ALPK3, LPAR3, RPL18, DNAJC7, PDE6D, RENBP, CAMK2A, VPS13D, TMEM243, ARSD, CD1B, TRAK1, CD37, KIF5A, TPGS2,
MGST2, RAB3D

Gene list: BRD-K34797601
